# diethylstilbestrol mus musculus gpl81 gse1839 chdir

Organism: Mus musculus
Source: Enrichr library Drug Perturbations from GEO 2014
Set type: genes differentially expressed after treatment with a drug or compound
Resource: http://www.ncbi.nlm.nih.gov/geo/

Up-regulated or higher (930):
5031439G07Rik, A2m, ABP1, Abracl, Acaa1a, Acot9, Acss1, Acta1, Actb, Actg2, Actn1, Actr2, Actr3, Adh1, ADSS, Aebp1, Afg3l1, Agr2, Agtr2, Ahcy, AI506816, AIM1, Akr1a1, Aktip, Alcam,
Aldh1a2, Aldoa, Alpl, Ampd3, Ank, Ankfy1, Ankrd13a, Anln, Anxa1, Anxa2, Anxa3, Anxa6, Anxa8, Ap1s1, Ap2a2, Ap2m1, Ap3s1, Arf1, Arf4, Arf5, Arfgef1, Por, Arg1, Arhgef18, Arln,
Armc10, Arpc1b, Arpc2, Arpc3, Arpc5, Asah1, Asf1a, Asic2, Asprv1, Atg12, Atox1, Atp1a1, Atp1b3, Atp5c1-ps, Atp5f1a, Atp5f1c, Atp5f1e, Atp5if1, Atp5mj, Atp5po, Atp6v0c, Atp6v0d1, Atp6v0e, Atp6v1a, Atp6v1b2,
Atp6v1e1, AU040320, Aup1, Avpi1, B2m, B4galt1, Bak1, Bbln, BC004004, Bc1, Bcap31, Bcat1, Bcl3, Bhlhe40, Blnk, Bok, Brd4, Brk1, Brox, Bsg, Btg1, Btg2, Bud31, Bzw2, C1qa,
C1qb, C1qc, C3, C4a, Ca12, Ca2, Calm2, Calm3, Calm4, Capg, Capn5, Capns1, Capza1, Capzb, Casp1, Cavin3, Cbr3, Ccdc12, Ccna2, Ccnb2, Cct4, Cct7, Cd14, Cd151, Cd164,
Cd24a, Cd47, Cd55, Cd55b, Cd68, Cd81, Cd82, Cd9, Cdc20, Cdc42, Cdc42se1, Cdc50b, Cdcp1, Cdh22, Cdk1, Cdk14, Cdk16, Cdo1, Ceacam1, Ceacam2, Cebpb, Cebpd, Cela1, Celsr2, Ces1d,
Cfh, Cfi, Cfl1, Cftr, Chchd10, Chfr, Chmp2a, Chmp4b, Chmp6, Chp1, Ciao2a, Ckb, Ckmt1, Cks2, Cldn3, Cldn4, Cldn7, Clic1, Clk1, Clptm1l, Clta, Cltc, Clu, Cmpk1, Cndp2,
Cnih4, Cnn1, Cnnm2, Coa3, Col1a1, Col4a1, Col5a1, Col6a1, Col6a3, Col7a1, Copb2, Cope, Copz1, Coro1b, Coro1c, Cox17, Cox5b, Cox6a1, Cox7a2, Cox7c, Cp, Cpne3, Cpt1a, Cpt2, Crct1,
Cryl1, Cs, Csf1r, Csnk2a2, Csrp1, Csrp2, Cstb, Ctnna1, Ctnnb1, Ctnnd1, Ctps2, Ctsa, Ctsb, Ctsc, Ctsd, Ctsh, Ctsk, Ctsl, Ctss, Cttn, Cuta, Cux1, Cyb561, Cyb5a, Cyb5r4,
Cyba, Cyfip1, Cystm1, Dad1, Dazap2, Dbi, Dbnl, Ddah2, Ddb1, Ddit4, Ddr1, Des, Dhrsx, Dio2, Dnm1, Dolpp1, Dpm3, Dpp3, Dscaml1, Dsg2, Dsp, Dstn, Dxo, Echs1, Edem2,
Eeig1, Ehmt2, Eif3c, Eif6, Elf3, Ell2, Eln, Elob, Elovl1, Eno1b, Entpd4, Epcam, Ephx1, Erbb3, Ergic3, Erh, Erp29, Erp44, Esd, Esrp1, Esrra, Ethe1, Eya2, Ezh1, Ezr,
F3, Fam20c, Fam3c, Fam3d, Fancc, Fasn, Fbln2, Fcgbp, Fdft1, Fdps, Fdx1, Fhl1, Fkbp1a, Fkbp2, Fkbp8, Flii, Flnb, Flot1, Fnta, Fos, Fth1, Fuca1, Fut2, Fxyd3, G6pdx,
Gabarap, Gadd45a, Gadd45g, Gapdh, Gba1, Gbp2, Gbp3, Gcsh, Gdi2, Gfus, Ghitm, Gipc1, Gja1, Gjb2, Glb1, Glipr2, Gltp, Gm10221, Gm10845, Gm14539, Gm3579, Gm4354, GM4694, Gm9292, Gnai2,
Gnb2, Gng12, Gng5, Golga4, Golm1, Gorasp2, Gpd1, Gpi1, Grb7, Grn, Gsk3a, Gss, Gsto1, Gstt2, Gtf2f2, Gtpbp2, Gusb, Gsr, H13, H1f0, H1f2, H2-D1, H2-K1, H2-K2, H2-L,
H2-Q7, H2-T11-ps, H2-T13, H2-T22, H2ac23, H2ax, H2bc4, H6pd, Hat1, Haus8, Hcfc1r1, Hgfac, Hgs, Hibadh, Hif1a, Higd2a, Hk1, Hmgn3, Hmgn5, Hmox1, Hoxb6, Hpn, Hprt1, Hsd11b2, Hsd17b11,
Hsd3b7, Hspa1b, Hspb2, Htra1, Dap, Idh1, Idh3g, Ier3, Ifi202b, Ifi204, Ifi27, Ifi27l2a, Ifi47, Ifih1, Ifit1, Ifit3, Ifitm3, Ifngr2, Ift88, Igf1, Igf2bp2, Igfbp2, Igfbp6, Il3ra, Il4ra,
Il6st, Ilk, Inhbb, Ints9, Iqgap1, Irf1, Irf7, Irf9, Irgm2, Isg15, Isg20, Isoc1, Itgav, Itgb4, Itih5, Ivns1abp, Jak2, Jak3, Jpt1, Jtb, Junb, Jund, Jup, Kcnk1, Kcnmb1,
Kcnn4, Kif20a, Klf3, Klf4, Krt1, Krt10, Krt13, Krt16, Krt18, Krt19, Krt36, Krt6a, Krt6b, Krt7, Krt8, Krtcap2, Krtdap, Lama3, Lama5, Lamb3, Lamc2, Lamp1, Lamp2, Lamtor2, Laptm4a,
Lasp1, Lcn2, Ldha, LDHAL6A, Ldlr, Leprot, Lgals3, Lgals3bp, Lgals9, Lgmn, Tgs1, Litaf, Llgl2, Lman2, Lmo4, LOC100504882, LOC100505293, LOC434624, LOC676708, Lpar1, Lpp, Lrg1, Lrp10, Lsm4, Lsr,
Ltap1, Ltf, Ly6a, Ly6d, Ly6e, Lypla1, Lyz1, Lyz2, M6pr-ps, Mad2l1, Man1a, Man2b1, Map3k1, Mapk6, Mdh2, Mea1, Med24, Med27, Mfge8, Mfsd1, Mgst3, Micos10, Mien1, Mif4gd, Mir686,
Mknk2, Mob1a, Mpdu1, Mrpl1, Mrpl16, Mrpl24, Mrpl34, Mrpl43, Mrpl52, Mrps21, Mrps34, Msrb1, Mt1, Mt2, Mta2, Psap, Mtch2, Mtmr11, Muc1, Mug3-ps, Myb, Mycn, Myh11, Myh14, Myl12b,
Myl9, Myo1d, Naga, Naip1, Napsa, Nat8f2, Ncam1, Ncbp2as2, Nckap1, Ndufa11, Ndufa3, Ndufa9, Ndufab1, Ndufb2, Ndufb5, Ndufb6, Ndufb7, Ndufb8, Ndufb9, Ndufc1, Ndufs3, Ndufs5, Ndufs6, Nectin2, Nedd8,
Nedd9, Neurl3, Nfe2l2, Nfkb1, Nfkbia, Nfkbiz, Nfxl1, Nherf1, Nmt1, Npc2, Nucb1, Nudcd2, Nusap1, Oaz1-ps, Ogfr, Ogn, Osmr, Ostf1, Oxct1, Pabpc1, Padi1, Padi2, Pafah1b3, Pagr1a, Pak2,
Pax8, Pcbd2, Pcdha12, Pck2, Pcp4, Pcp4l1, Pdcd5, Pdcd6ip, Pdgfra, Pdia6, Pdlim7, Pds5b, Pdxdc1, Pepd, Perp, Pex14, Pfkl, Pgd, Pgk1, Pglyrp1, Phf7, Pigr, Pigt, Pih1d1, Pim1,
Pkm, Pkp1, Pkp2, Pkp3, Pkp4, Pla2g12a, Plac8, Plac9, Pld3, Plekhb2, Plet1, Plk1, Plk3, Plscr1, Pnck, Pnp, Pnpla2, Polr1d, Polr2f, Pon3, Ppia, Ppib, Ppl, Ppp1r14b, Ppp2r1a,
Ppp4c, Prdx1, Prdx2, Prdx3, Prdx4, Prdx5, Prkab1, Prkaca, Prkcb, Prkcsh, Prnp, Prom1, Prp2, Prr13, Prss8, Prxl2a, Psen1, Psma2, Psma3, Psma5, Psma6, Psma7, Psmb1, Psmb10, Psmb3,
Psmb5, Psmb6, Psmb9, Psmd3, Psmd4, Psmd8, Psme1, Psme2, Ptges2, Ptgr1, Ptma, Ptp4a1, Ptpn1, Ptpn18, Ptprr, Ptprs, Pttg1, Pxk, Qars1, Qsox1, Rab11a, Rab3d, Rab5if, Rabac1, Rac1,
Rad21, Ralbp1, Ramp3, Ran, Rars2, Rasa4, Rasd1, Rbm3, Rdh11, Reep5, Rgs3, Rhoa, Rhoc, Rhpn2, Rin2, Rit1, Rn18s, Rnase4, Rnasek, Rnaset2a, Rnf10, Rnf103, Rnf13, Rnf149, Rnh1,
Rnpep, Romo1, Ror2, Rpl21, Rpl27a, Rpl37rt, Rpl41, Rpl7, Rplp0, Rpn2, Rps11, Rps12, Rps2, Rps28, Rps6ka1, Rsrp1, Rtn4, S100a11, S100a13, S100a14, S100a6, Samm50, Sat1, Scamp2, Scarb2,
Scx, Sdcbp, Sdhd, Sdr42e1, Sec61a1, Sec61b, Sec61g, Selenof, Selenot, Sem1, Sema3a, Sema4d, Serp1, Serpina1d, Serpina1e, Serpinf1, Sfn, Sfrp4, Sft2d1, Spp1, Sh3d19, Sh3gl1, Shisa5, Shroom3, Sidt2,
Sin3b, Skap2, Slc11a2, Slc19a1, Slc24a3, Slc25a11, Slc25a39, Slc25a4, Slc31a1, Slc34a2, Slc35b2, Slc38a10, Slc39a4, Slc39a8, Slc44a1, Slc44a4, Slc4a2, Slc60a1, Slco5a1, Slfn2, Slirp, Slmap, Smagp, Smarca4, Smarcd2,
Smdt1, Smoc2, Smpd1, Smpdl3a, Snai2, Snap23, Snrpe, Snx2, Snx6, Socs2, Xdh, Sox7, Sphk1, Spint1, Sprr1a, Sprr1b, Sprr2a2, Sprr2b, Sprr2d, Sprr2e, Sprr2f, Sprr2g, Sprr2i, Sprr2j-ps, Sptssa,
Sqstm1, Srp14, Srp9, Srsf7, Ssr3, St13, St3gal1, St6gal1, St6galnac2, Stab1, Stard10, Stard3, Stat3, Stk38, Stmp1, Stom, Stoml2, Stxbp2, Suclg1, Sugt1, Sumo1, Susd4, Swi5, Sypl1, Tab2,
Tacstd2, Taf9-ps, Tagln, Tagln2, Taldo1, Tap1, Tapbp, Tax1bp3, Tbc1d1, Tbc1d22a, Tbca, Tbrg1, Tceal9, Me1, Tcirg1, Tcn2, Tcta, Tex261, Tfrc, Tgif1, Timm10b, Timm13, Tkt, Tln1, Tmbim1,
Tmc6, Tmed10, Tmed9, Tmem121b, Tmem134, Tmem14c, Tmem160, Tmem176a, Tmem176b, Tmem205, Tmem50b, Tmem59, Tmod3, Tmsb10, Tmsb4x, Tpd52, Tpi1, Tpm1, Trafd1, Tram1, Trappc1, Trappc2l, Trim25, Trir, Trp53inp2,
Tspo, Txn1, Txndc17, Txnip, Txnrd1, Tyms-ps, Uba7, Ubb, Ubc, Ube2r2, Ube2v1, Ubl3, Ubl5, Ugdh, Ugt1a1, Ugt2b34, Uhmk1, Uqcr10, Uqcr11, Uqcrb, Uqcrc1, Uqcrq, Usp18, Usp3, Vamp8,
Vapa, Vasp, Vcl, Vmp1, Vnn1, Vps25, Vps29, Vps53, Vps54, Vps72, Vrk3, Wdr1, Wdr77, Wdr81, Wfdc18, Wfdc2, Xpnpep1, Xpr1, Ybx1, Yipf5, Ywhah, Ywhaq, Ywhaz, Zdhhc9, Zfand5,
Zfp36l2, Zfp94, Znfx1, Znhit1, Znrf2

Study: GSE1839
